Gene set: Clemastine-2500 mg/kg in CMC-Rat-Heart-3d
Species: Rattus norvegicus
Database: Enrichr library DrugMatrix
Set type: genes differentially expressed in rat or human cells and tissues after a compound
Resource: https://ntp.niehs.nih.gov/drugmatrix/

Up-regulated or higher (286):
Abra, Acaa2, Acadl, Acadm, Ackr3, Acly, Acss2, Adamts1, Alas1, Aldh3a1, Alpk3, Ankmy2, Anxa5, Apoe, Apoo, Araf, Arl4a, Atf3, Atp5f1a, Atp5f1c, Atp5mf, Atp5po, Bag3, Bex3, Bmpr2,
Bola1, Btg2, Bud31, Bzw2, C1qa, C1qb, C1qc, Cblb, Cd36, Cd63, Cdk11bl1, Cdk19, Cdo1, Cebpd, Cert1, Chkb, Churc1, Cic, Cidea, Clic5, Clk4, Cops4, Cops9, Cox6a2, Cox7b,
Cox8b, Cpt1b, Crem, Cryab, Csrp3, Ctsf, Ctsl, Cyp2e1, Cyp4b1, Dab2ip, Dcxr, Decr1, Depp1, Dgat2, Dkk3, Dlc1, Eif3g, Eif3h, Eif4ebp1, Eif5, Eif5b-ps1, Enc1, Ephx2, Esam, Esd,
Etfb, Fabp4, Fam162a, Fhl1, Fkbp5, Fmc1, Fos, Fth1, Gabarap, Gem, Gfpt2, Glod5, Glul, Gpc1, Gpihbp1, Gpnmb, Gpx3, Grpel1, Gsta3, Gstp1, Gtf2h5, Hadh, Hadhb, Herpud1, Hnrnpk,
Hprt1, Hspa8, Hspb7, Htra3, Id1, Ier2, Ifngr1, Ifrd1, Itm2c, Ivns1abp, Jam2, Jun, Junb, Kank1, Kcnt1, Kdelr1, Klf4, Klf6, Klf9, Klhl41, Lamtor2, Laptm4b, Lcn2, Ldaf1, Ldb3,
Ldhb, Lmcd1, Lmod2, LOC120101643, LOC494529, Lrg1, Lrp1, Ltap1, Luc7l2, Maf1, Mfge8, Mgp, Mgst1, Mrpl15, Mtarc2, Mxd4, Mybpc3, Myh11, Mylk3, Myot, Mypn, Ndel1, Ndufa5, Ndufs6, Nedd8,
Nek7, Nfe2l2, Nlgn2, Nme2, Nnt, Nop53, Nploc4, Npm1, Nrbp2, Nudt4, Nudt7, Oas1k, Oxr1, P4ha2, Park7, Pbld1, Pccb, Pck1, Pdk1, Pdk4, Pdlim1, Pdlim3, Pecr, Penk, Per1,
Pfdn5, Phlda1, Plaat3, Plat, Plxnb1, Pnpla2, Pnrc1, Ppp1cb, Ppp1r3c, Ppp2ca, Prdx2, Prodh1, Psma5, Psma6, Psmb4, Psmb7, Psmc1, Psmd2, Ptp4a3, Pttg1ip, Qki, Rab11fip5, Rack1, Rbis, Rbm3,
Rd3l, RGD1561181, RGD1564906, Rgs2, Rnasek, Rnaset2, Rpl10a, Rpl29, Rpl32, Rpl35a, Rpl39, Rpl6, Rps10, Rps11, Rps15, Rps17, Rps19, Rps3a, Rps5, Rps6, Rps7-ps20, Rpsa, Rrad, Rsrc2, S100a4,
S100a9, Secisbp2l, Serping1, Sert1, Sertad1, Sesn1, Sik1, Slc25a30, Slc25a4, Slc3a2, Slc4a1ap, Slc7a6, Sln, Snrpel1, Snx33, Sod1, Son, Sorbs1, Sparcl1, Spsb1, Sptbn1, Srrm2, Srsf5, Stard10, Stat3,
Stmp1, Sult1a1, Tagln, Tbca, Tbce, Tcp11l2, Tgm2, Tgoln2, Tmem252, Tmem256, Tmem50a, Tns1, Tob2, Tpt1, Trir, Ttc1, Txn1, Txndc15, Txnip, Ubxn6, Uqcrh, Urod, Use1, Usp2, Vamp5,
Vegfa, Vps25, Washc3, Wbp1l, Wbp2, Xirp1, Ybx1, Ypel3, Zfp36, Zfp36l1, Zfp36l2

Down-regulated or lower (314):
Acadvl, Acot13, Acsl1, Acta1, Actn2, Acy1, Agl, Akr1a1, Akr1b1, Akt1, Alas2, Alox15, Anp32e, Ap1s2, Apln, Arf5, Arid2, Atp1b1, Atp5f1d, Atp5mc1, Atp5mc3, Atp5pb, Banf1, Bckdhb, Bckdk,
Bmal1, Bola3, Bpgm, Bpnt1, Bsg, Btbd1, C1qbp, C20h6orf136, Ca14, Ca2, Ca3, Canx, Capn15, Card19, Casq1, Casq2, Cav1, Cavin1, Cavin3, Ccdc141, Ccnd2, Ccng1, Cd48, Cd74, Chchd3,
Chordc1, Ciao2b, Ciapin1, Cisd1, Ckm, Clk3, Coa5, Col14a1, Col1a1, Col4a5, Col5a1, Col5a3, Col6a1, Col6a3, Copa, Cox10, Cox18, Cox5a, Cox7a2l, Ctbp1, Ctdsp1, Cul3, Cyb5b, Cycs, Ddit4l,
Dffa, Dhrs11, Dhrs7c, Dlat, Dmac1, Dnajc15, Dnpep, Doc2g, Dsp, Dus1l, Dusp3, Dynll1, Echs1, Eci3, Eef1g, Egln1, Egln3, Ehd2, Ehd4, Eln, Emc10, Emc2, Fads3, Fam120a, Fbln5,
Fbxw5, Fech, Fermt2, Fhl2, Fkbp1a, Fuom, Gadd45a, Gask1b, Gja1, Gnb1, Gnpat, Gsta2, Guk1, Gypc, Hacd1, Hcfc1r1, Hhatl, Hibadh, Hk1, Hltf, Hmga2, Hspa5, Hspb3, Hspb6, Hspe1,
Htra1, Ibsp, Idh3a, Igfbp5, Immt, Inpp5a, Ints14, Iqsec2, Isg20l1, Itga7, Ivd, Jup, Kansl2, Kat2b, Kcna2, Kgd4, Khk, Lamtor1, Ldha, Ldhal1, Lgals3, Lgals3bp, Lhfpl6, Lix1l, LOC100910973,
LOC685548, Loxl1, Lrpprc, Ltbp4, Lum, Macrod1, Mbd3, Mdh1, Mdh2, Mfap5, Mfn2, Mgat3, Micos10, Mims1, Mkrn1, Mlip, Mmp15, Mpc1, Mrfap1, Mrpl11, Mrpl17, Mrpl28, Mrpl41, Mrpl45, Mrps12,
Mrps16, Mrps24, Mrps35, Mrps5, Mrps7, Mrps9, Mtch2, Myadm, Myl3, Ndufa3, Ndufaf8, Ndufb10, Ndufb11, Ndufb5, Ndufb8, Ndufs2, Ndufs7, Nexn, Nid2, Nipsnap1, Nomo1, Nptxr, Nrep, Nsa2, Nudt3,
Ola1, P4hb, Pabir1, Pacsin2, Pcca, Pcolce, Pcsk6, Pcsk7, Pdlim4, Pgam1, Pgap6, Pgk1, Pgp, Phldb1, Phospho1, Pitpnb, Pkig, Pklr, Pkp2, Pla2g5, Plpp3, Pmm2, Pnrc2, Pole4, Popdc1,
Ppa1, Ppif, Ppp1r14c, Ppp1r18, Ppp2r1b, Prkar2a, Prph, Psma1, Ptgis, Pxdn, Rab3a, Rad23b, Rangrf, Rbpms2, Rcan2, Rcn3, Rgs5, Rhot1, Rnf10, Rpl10, Rps8, Rsad2, RT1-Da, Samm50, Sdcbp,
Sdhd, Selenop, Septin2, Serf2, Serpinh1, Sf3b2, Sgcb, Sh3bgr, Slain2, Slc25a3, Slc38a2, Smad5, Smpd1, Snapin, Snrnp27, Snw1, Snx3, Sod2, Sox18, Sparc, Spink8, Ssr2, Tacr1, Tfrc, Timm21,
Timm23, Tle5, Tmcc2, Tmem126a, Tmem147, Tmem14c, Tmem38a, Tmem65, Tnni3k, Tomm22, Tpm1, Tpm4, Tppp3, Trak1, Tsc22d1, Tsc22d4, Tspan3, Tuba1b, Tubb4b, Tubb5, Uba2, Ube2b, Ucp1, Ucp2, Ugp2,
Uqcrc2, Usp28, Vdac3, Vegfb, Vps51, Wdr1, Wdr83os, Wsb2, Xpo7, Ybx3, Ywhag, Zeb1, Zfand6, Zfp330
